LJP006 LNCAP 24H-WYE-125132-10
Homo sapiens, Enrichr library LINCS L1000 Chem Pert

Set type: genes differentially expressed after treatment with a drug or compound
Resource: https://clue.io/

Up-regulated or higher (167):
DKK3, NT5E, OGT, GSDMB, IRS2, PDGFC, VPS51, ITGBL1, PNMA2, LXN, LAMB2, COLEC12, DUSP4, GRB7, CAPRIN2, ECHDC2, ALDH1A3, GCC2, GUSBP3, MDFIC, GULP1, CIRBP, ZNF292, RORA, AKAP13,
GOLGA4, GPR137B, INSR, CCNL2, ENO2, ENOSF1, FXR1, CDK19, KIF13B, BNIP3L, SEMA3C, LGALS8, PTEN, NOTCH2NLA, MLPH, ZNF83, LINC00342, GABARAPL1, LOC399491, STAB1, GSPT2, RUFY2, TM4SF1, NEAT1, IRS1,
HEATR1, USP34, CTSD, PKD1P1, OBSL1, NPAS2, C6orf62, PLEKHA5, MAN2C1, N4BP2L1, H1-2, MUM1, SAT1, ALG13, FOXN3, RPS11, BIK, LOC100506168, N4BP2L2, WDR13, ATP9A, RUFY3, DNAJB2, DHRS3, FNBP1,
CP, BPTF, SLC25A6, GOLGA8H, LAMA3, MAFF, KIZ, MGLL, TMEM63A, ABCC4, SPATA20, GOLGA8B, MCOLN3, NPIPA1, CD55, ZNF586, ZSCAN18, ZBTB16, IDS, ETV1, BEX3, LOC100272216, CAMLG, PDGFA, RPL38,
YBX3, VAT1, RPL31, ANKRD36B, LDOC1, PTPRE, CHI3L1, ENPP4, SQSTM1, LOC339290, VPS13B, PDGFD, NEDD4L, HBP1, KDM3A, BICC1, ADGRE5, OPTN, PRG2, ST13, PTN, SELENOP, ANKRD6, AMDHD2, PAWR,
ZNF91, PTGIS, SYT17, RETREG2, SLC4A4, PAPSS2, XIST, KLK5, RFNG, RGS2, EIF4B, RAP1GAP, TPM2, P4HTM, PRKD1, SMYD2, ARG1, IL1R1, CSGALNACT1, SPOCK1, RIOK3, TPP1, ST6GALNAC5, SORL1, PSD3,
RRAGD, POLD4, PDLIM5, CST1, IGFBP3, PILRB, STON1, ID4, PDGFRA, SLC25A16, ITPR2, COL18A1, CTDSP2, AMIGO2, GOLGA8A, TTC17, WSB1

Down-regulated or lower (128):
AKR1B10 APOBEC3B ASF1B ASNS ASS1 ATAD2 BAG3 BIRC5 BRCA1 CCL20 CCNA2 CCNE2 CD24 CDC25A CDC42 CDC45 CDC6 CDCA4 CDK1 CDK2 CENPM CENPU CHAC1 CHEK2 CKS1B
CKS2 COL15A1 CSTA CTPS1 CXCL13 DCTPP1 DDIT4 DHFR DIO1 DSCC1 DTL DUT EBP EIF4EBP1 ELOVL6 EZH2 FABP5 FANCI FBLN1 FEN1 GATA3 GGCT GINS1 GINS2 GINS3
GINS4 GLIPR1 H2AX H4C3 IDI1 IGL IL7R LIG1 LMNB1 LSM4 LTF MAD2L1 MARS1 MCM10 MCM2 MCM3 MCM4 MCM5 MCM6 MCM7 MELK MTHFD2 MYBL2 MYCBP NAT1
NDNF NDUFB2 NELL2 NTRK2 NUDT1 OLFM1 PARP2 PCK2 PCLAF PCNA PDIA4 PHGDH PIK3R3 PMAIP1 PNP PODXL POLA2 POLR3K PPIF PSAT1 PSENEN PSPH PYCR1 RAD51 RFC2
RFC3 RFC4 RMI1 RNASEH2A RRM2 SDF2L1 SHCBP1 SKP2 SLC7A5 SNRNP25 SQLE STC2 STMN1 STMN2 SUV39H1 TIGAR TIMELESS TK1 TMEM97 TMPO TRIP13 TSPAN13 TUBG1 TYMS VRK1
WARS1 ZWILCH ZWINT
